MGS915 Murine age72wk heart apoE deficient v WT GSE25765
Mus musculus, Enrichr library SysMyo Muscle Gene Sets

Study: GSE25765
Set type: genes differentially expressed in disease samples or models against controls
Resource: http://sys-myo.rhcloud.com/

Up-regulated or higher (245):
0610005C13Rik, 2010003K11Rik, Aadat, Aass, Abat, Abhd14b, Acaa1b, Acaca, Acly, Acot12, Acox1, Acox2, Adh1, Adh4, Adipoq, Agmat, Agxt, Agxt2, Akr1c13, Akr1c14, Akr1c19, Akr1c20, Akr1c6, Akr1d1, Alb,
Aldh1a1, Aldh1a7, Aldh3a2, Aldh8a1, Aldh9a1, Aldob, Ambp, Amy1, Angptl3, Anks4b, Anxa5, Aox3, Apoa1, Apoa2, Apoc1, Apoc2, Apoc3, Apoh, Apol7a, Arg1, Asgr1, Asl, Aspdh, Tat, Azgp1,
B2m, Baat, Bbox1, Bdh1, Bhmt2, Bkgd, Blvrb, Bphl, Bpifa1, Bst2, C9, Ca3, Cpb2, Cat, Cbr3, Cbs, Ccl8, Ccl9, Cd1d1, Cd9, Cdo1, Ces1c, Ces1f, Cfd, Chdh,
Cidea, Cideb, Cilp, Cps1, Crot, Cryz, Csad, Cth, Ctss, Cyb5a, Cyp2c50, Cyp2d10, Cyp2e1, Cyp3a11, Cyp3a25, Ddah1, Decr2, Dmgdh, Dpyd, Ehhadh, F2, Fabp1, Fabp2, Fah, Fam25a,
Fasn, Fbp1, Fgb, Fgg, Fhl1, Fmo5, Ftcd, Gamt, Gc, Gch1, Gchfr, Gclc, Gls2, Gnmt, Gpd1, Gpx1, Gsta3, Gstm1, Gstm3, Gstm6, Gstt1, Gstz1, Haao, Hacl1, Hamp,
Hao1, Hebp1, Hgd, Hmgcs2, Hp, Hsd17b2, Hsd17b4, Hsd3b7, Dap, Id2, Idh1, Ifi27, Ifi27l2a, Ifih1, Ifit1, Ifitm3, Ighg2c, Ighm, Il18, Inmt, Iqgap2, Irgm1, Jchain, Keg1, Khk,
Kmo, Krt18, Krt8, Lap3, Leap2, Lect2, Lgals3, Lgals9, Ltbp2, Lum, Ly86, Lyz2, Maob, Gck, Mat1a, Mbl2, Mdfic, Mgp, Mgst1, Mmp12, Mmp3, Mpeg1, Mug1, Mup3, Myh7,
Myot, Nherf1, Nipsnap1, Nipsnap3b, Nppb, Hrg, Nrn1, Otc, Pah, Pam, Pcbd1, Pck1, Pdzk1, Pecr, Phf11d, Pipox, Pir, Plac8, Plin2, Pnpla7, Rbp4, Pon1, Postn, Ppa1, Pygl,
Pzp2, Qdpr, Rdh7, Rgn, Rida, Rnase4, Saa1, Scd1, Serp1, Serpina10, Serpina12, Serpina1a, Serpina1b, Serpina1c, Serpina3m, Serpina3n, Serpinc1, Spp1, Shtn1, Slc25a47, Slc27a2, Nat2, Stard10, Sult1d1, Sult2a8,
Tdo2, Tfpi2, Them7, Thrsp, Tmem45b, Tnfrsf12a, Ttc36, Ttpa, Ttr, Tubb2a, Ucp1, Ugdh, Ugt2a3, Ugt2b1, Ugt2b36, Uox, Upb1, Urah, Usp18, Wfdc21
